Perturbed factor: Nfix (DataSet_11_091)
Organism: Mus musculus
Source: KnockTF
Method: differential expression after knockdown or knockout of a transcription factor or cofactor; direction is not given

Most changed genes, in the source's order (500):
Ms4a4c, Spib, Ifi27l2a, Plscr2, Cybb, Apod, Ifit1, Rnd3, Klrk1, Mpo, H2-Aa, Ctsh, Hck, Ms4a6c, Ccl22, H2-Eb1, Rnase6, Fgr, Il7r, Xcl1, Cd7, Nfix, Siglech, Elane, Ly86,
Klf4, Lgals3, Cd74, Ms4a6b, H2-Ab1, H2-DMb2, Kmo, Fgd5, Ccr2, Itih5, Cx3cr1, Cfp, D630039A03Rik, Rogdi, Tyrobp, Lgals1, Kynu, Gria3, Csf2rb2, Pld4, Mpeg1, Gpr34, Il1b, Tubb2b, Irf7,
Irf8, Pacsin1, Klrd1, Slc46a3, Cpa3, Oasl2, Ifi44, Tpm4, Ctss, Lifr, Cadm3, Olfm1, Ms4a4b, Ly6d, Itgam, Dse, Klra17, Lad1, Ifit3, Efhd1, Myct1, Rsad2, Atp8b4, Csf1r, F13a1,
Cxcl10, St8sia1, Sik1, Tie1, Scd1, Slfn2, Slfn5, Oas2, Nucb2, Upb1, Clec4a2, Klrb1f, Fkbp9, Mpl, Tmem51, Csf3r, Clec10a, Plscr4, Ctla2b, Muc13, Clec4b1, Abcc4, Nrp1, Adamtsl2, Btla,
Rtp4, Tjp1, Grb10, Mcpt8, Tcstv3, Cd53, Tbc1d8, Mylk, Padi2, Nefh, Tek, Podxl, Slc35d3, Marcks, Cd55, Robo4, Abca2, Zfp36l1, Ltb, Lypd6b, Tlr1, Bst2, Tmc4, Sorl1, Sp100,
Krt18, Gjb3, Mcpt4, Fgfbp3, Pira2, Ptgs1, Gas7, Cdk18, Mdfi, Pmaip1, H2-DMa, Alpk3, Col4a1, Reep6, Ppp1r16b, Lmo4, Emilin2, Itgb2, Itgb7, Rnf125, Slfn8, Gzmb, Slc22a3, Cpne2, Clec4a3,
Mx1, Slpi, Tmem132d, Iigp1, Nfam1, Mycn, P2ry6, Cd52, Hebp1, Il13ra1, Id3, Pycr1, Lpl, Tslp, Trim16, Cish, Blnk, Adm, Clnk, Irf4, Morc4, Mreg, BC035044, Tmem40, Marveld2,
Rasgrp4, Gvin1, Fam185a, Ahrr, Ppic, Sema4b, Tcf7, Ctsg, Clec4n, Shank3, Tlr9, Havcr1, Mdga1, Crim1, Dlk1, Calm4, Prtn3, Ca2, Mars2, Slc2a6, Rxrg, Cmpk2, Ly9, Gem, Ctla2a,
Rangrf, Hp, Sell, Atp1b1, Jun, Prnd, Pygl, Siglece, Klhl30, Ccr6, S1pr5, Tulp4, Zfp820, Slc6a15, Nherf2, Fcer1g, Ifngr2, Snx14, Cxcr3, Layn, Adap2, Slc6a4, Oas1a, Tpm2, Bcl3,
Nrarp, Scn3a, Ms4a2, Meis3, Sirpa, P2rx5, Pdzk1ip1, Nlrc3, Arhgap29, Igsf6, Irf9, AB124611, Pim2, Dhx58, Acsf3, Nfe2, Ly75, Serpinc1, Scarf1, Fstl1, Tmem229b, Cadm1, Ahnak, Cabp1, R3hcc1,
Oas3, Ppa1, Tifab, Glrx, Gja1, Rgl1, Endod1, Xaf1, Itgax, Smpdl3a, Peg10, Ppfia4, Pdcd1lg2, Clec1b, S100a8, Zeb2, Abcd1, Stat1, Ppp1r3b, C430002N11Rik, Ddx60, Zbp1, Col4a2, Ccr7, Cntnap1,
Ephb4, Tubb2a, F2r, Irf6, Hemgn, Hlx, Ptgir, Crispld1, C3ar1, Lsp1, Cd22, Khdrbs3, Pcp4l1, Ltc4s, Faah, Egln3, Gramd1c, Procr, Ube2l6, Lyz2, Daglb, Myo1f, Vipr2, Nln, Sema6d,
Runx2, Cd209d, Camk1d, Lbh, Spats2, Gbp8, Rell1, Slamf7, Gata3, Dpp4, C030013G03Rik, Gpr18, Eda2r, Gsta4, Erg, Tet2, Lpxn, Socs2, Gchfr, Clec2d, Slc6a12, 5430437J10Rik, Rrp12, Tspan2, Hs3st1,
P2ry13, Ube2e2, Tnfrsf21, P2ry12, Tst, Napsa, Tmem50b, Gpr183, Pglyrp2, Aatf, Plekhm3, Sh3tc1, Pam, Rab26, Mtap, Dtnbp1, Atp1a3, Scpep1, Xrcc5, Cma1, Polr1b, Sox12, Itga6, Ccnd1, Lrrtm2,
9930012K11Rik, Chchd10, Prkcq, Rab4a, Stk10, Mx2, Spr, Guca1a, B3galnt1, Lax1, Lynx1, Sdc4, Rab20, Erf, Stat2, Id1, Net1, Slc27a2, Pros1, Serpina3g, Kcnk5, Trim36, Arid3a, Rhoj, Pgm2l1,
Iqcg, 4930486L24Rik, 4933430I17Rik, Cd83, Rtn4rl1, BC064078, Ubash3b, Plac8, Hpse, Pck2, Ttc8, Lap3, 5031439G07Rik, Sh2d1b1, Ppbp, Prg2, Slc41a2, Fpr2, Tnfaip8l2, St6gal1, Rdh13, Pabpc4, Kdelr1, Pid1, Pkia,
Cysltr1, Cd2, Gstt3, Cd180, Dhrs3, Gramd2b, Ceacam1, Fzd6, Lhfp, Cd68, Il17re, Elovl7, Ddr1, Angpt1, Slc15a3, Ttc23, Osbpl1a, Ciita, Padi4, Rassf4, Wdr55, Sec14l2, P2rx7, Hes6, Tfrc,
Arl6ip5, Bcl11a, Tars3, Stk39, Auts2, 4930506C21Rik, Rab11fip1, Il31ra, Zfp503, Ctnna1, Mmrn1, Ptger4, Ccl1, Prr5, Gng11, Arhgef5, Zfp566, Tox3, Plekha1, Slc29a3, B3gnt7, Slc22a4, Krt24, Crtap, Gsn,
Lpcat4, Serpinb6b, Krtdap, Spns2, Yaf2, Tspan33, Eps8, Chdh, Parvb, Tlr7, Eya2, Ruvbl1, Cd81, Bmper, Casp12, Slc44a1, AW046200, Sdc1, Dars2, Apof, Gria2, Zfp772, Frmd6, Cxcl16, Dtx4,
Lmnb1, Clec4e, Dusp22, Asns, Serpinb6a, Cmah, Lgmn, Klf16, Prkcd, Rian, Cd209c, Cad, Cd276, Plscr1, Fam171a1, Actn1, Sele, Il6st, Irgm2, Dock9, Nkg7, Il10ra, Tuba8, Hacl1, Csad
